CPC014 HEPG2 6H-BRD-K05104363-10.0
Homo sapiens, Enrichr library LINCS L1000 Chem Pert

Set type: genes differentially expressed after treatment with a drug or compound
Resource: https://clue.io/

Up-regulated or higher (17):
- BCL2 (BCL2 apoptosis regulator)
- LOXL1 (lysyl oxidase like 1)
- AKAP13 (A-kinase anchoring protein 13)
- CDHR1 (cadherin related family member 1)
- CYLD (CYLD lysine 63 deubiquitinase)
- CALCRL (calcitonin receptor like receptor)
- CRYGB (crystallin gamma B)
- ACSF2 (acyl-CoA synthetase family member 2)
- DKC1 (dyskerin pseudouridine synthase 1)
- BUB1 (BUB1 mitotic checkpoint serine/threonine kinase)
- NISCH (nischarin)
- CD81 (CD81 molecule)
- NR3C2 (nuclear receptor subfamily 3 group C member 2)
- DCAF6 (DDB1 and CUL4 associated factor 6)
- NUP62 (nucleoporin 62)
- DDB2 (damage specific DNA binding protein 2)
- ERG (ETS transcription factor ERG)

Down-regulated or lower (51):
HBB, DHRS7, BAHCC1, CRIM1, DDIT4, TMEM230, PKLR, MBOAT7, CCL5, IPO7, CAPN1, NPEPL1, ARHGAP25, CCR9, ATP11A, ATXN10, RPA1, HLA-DRA, ITGB5, REEP4, SIRT3, IDE, ANO10, ATP5F1D, ZNF132,
ENPP1, APMAP, SOX11, CLEC1B, CACNG4, CA4, BEX4, DKK3, CACNG5, HAX1, EHMT1, CACNB1, HDAC6, ARHGAP28, FAM149B1, CARMIL1, ZC3H7B, SH3BP5, SPAG7, ATP2B1, JPT2, RREB1, CDC14B, PSMD10, CAV1,
CDC40
